Gene list: SMARCAL1
Species: Homo sapiens
Database: Enrichr library LINCS L1000 CRISPR KO Consensus Sigs
Set type: genes differentially expressed after knockdown, knockout, mutation or overexpression of the named gene
Resource: https://maayanlab.cloud/sigcom-lincs/#/Download

Up-regulated or higher (249):
LRRC17, HAMP, SDS, SCNN1A, BAD, KLK10, SYNGR3, FBLN2, MUC16, PEG10, LY6E, APOL1, COL5A2, TUT4, CBS, KAZN, GPRC5A, SOHLH2, PCSK6, COL6A2, KLK11, TGFB1, RGCC, MMP11, LAMP5,
LAMA5, CAPG, PLAAT4, GLO1, SLC2A1, ZNF395, ST6GAL1, FGFR3, ZNF217, EGFL6, TNS3, LDHB, TMSB15A, CHD3, CCL5, NINL, CXCL10, NDUFS8, CLCA2, DPYSL3, IFI30, GATA2, POLR2L, PALM, BCAM,
ATG2A, PTK7, UBA1, ARG2, TM9SF3, IGSF3, KIFAP3, LEF1, CTNND1, MECOM, FXYD5, TJP2, CDH3, SMCHD1, ACAT2, PRKCZ, CHN1, ASPN, LCN2, CFB, SIRT3, GAS2, TNK2, PRSS21, MAN1A2,
CHST15, PGGHG, PDGFC, LRRC15, GUK1, C2, MPRIP, MAGEA6, CASP10, GRP, COL9A2, COL3A1, ISYNA1, MYBL1, FGFR2, CLIC3, CDH1, ADCY7, PNOC, MZB1, FAP, ITM2C, COL6A3, SLC35E2B, MXRA5,
TMEM45A, SQLE, DHCR24, THY1, PLXNA1, TBC1D9, CTSK, C3, TWIST1, SNAI2, SPOCK2, CLEC2B, JCHAIN, KRT5, BGN, RCAN2, DSP, AQP3, ANXA6, SST, HPN, ZDHHC11, GCHFR, MAZ, KRT17,
ANXA10, EPS8L2, NMU, PIEZO1, DEGS1, MSLN, DNAJA3, CCNE1, TMEM106C, CSGALNACT1, ABCC1, CAPN1, COL5A1, COLEC12, FAM3C, PDGFRB, VNN1, TBCD, SLC25A1, NNMT, CES2, DGCR2, MYH10, RRAS2, PRSS8,
VDR, HTRA1, IGFBP4, NSMF, ID1, PCOLCE, JAG2, PTGES, EML3, MXRA7, KIF18B, RPS5, NBL1, TAX1BP3, SLBP, NINJ2, LUM, SLPI, DUSP7, ZGPAT, EZR, DEFB1, CFI, PLXNB2, SLC7A8,
IDH1, NXN, ELF4, NFATC3, AGRN, ID3, RAB13, CTSV, LAPTM4B, STK10, OBSL1, ANXA4, SEMA3C, ARAP1, EXOSC4, LYPD1, COL16A1, SERPINF2, SCN3A, RGS16, IQSEC1, KRT14, FBLN1, SDC1, RXRA,
AKR7A2, COL6A1, MMP13, HIC2, ADCY9, HOXB2, CXCL9, KRT16, CAV1, REEP1, CP, PHTF2, GNAS, CRABP2, EPCAM, DYNLT1, MFAP2, GPX3, DCN, PAPSS1, KMO, RBBP8, RHOD, TMPRSS3, RRBP1,
SEC14L1, MAGEA3, PDGFRA, PLA2G4A, CREB1, SLC22A1, CKB, FTH1, PRKCI, ABAT, AEBP1, GSTP1, TIMM17B, VTCN1, FOLR1, PSMF1, TIMP1, CRISPLD2, DCXR, FRZB, WBP1L, EHBP1L1, GLOD4, FAM13A

Down-regulated or lower (246):
NDRG2, NOVA1, DNMT3A, SCG2, RBP4, CXCR4, CD1E, ENPP4, RND3, TYRP1, PRKACB, EDN3, MAFF, CASP2, CHRDL1, PDZK1, CLCA4, TUBA1A, PDLIM4, CXADR, COQ8A, IRS2, MEP1A, SFRP1, EGR3,
TENT5A, CDH19, SNCA, MS4A1, PMP22, SYNM, ZNF136, ATP1A2, GMDS, SATB2, BCL2A1, DLST, ATP8B1, EPS8L3, CXCL1, DHDDS, USH1C, DST, ADAMTS1, NOX1, NPIPB3, SLC27A2, MPO, PTPRM, ASCL1,
ALDH1A2, MMP12, ABHD5, CNR1, BTG1, KDM3A, PLA2G4C, SORBS1, ERAP2, NBN, GPC4, LPXN, MTUS1, GPX2, SERPINB8, MYH11, TRAF5, FHL1, PLN, PLA2G2A, ARL4A, DEFA5, QKI, SOCS6, CDH17,
NEBL, TBX3, CAPN6, RARRES1, CEACAM1, SLC12A2, AKIRIN1, TCIM, INSM1, TIMP4, PCM1, FAR2, KBTBD11, TIMM9, CHGB, ANO10, RNF128, MCTP1, CARMIL1, MCAM, LEFTY1, AP1S1, SLC17A5, CGRRF1, REG1A,
PRKCQ, NRXN3, ATP5F1C, LTF, DMAC2L, ELANE, SSR3, NFASC, NRCAM, SRPX2, CEACAM5, KLF9, SPINK1, CD36, TNC, GLUL, MYB, KLF6, GALNT12, CXCL8, DES, SLC22A3, CRYAB, TMEM47, AP1S2,
FABP7, DIXDC1, PTHLH, SYBU, RELN, SRSF5, UGT2A3, TPK1, RYR3, ADH1B, PROM1, GADD45B, EIF1AY, MAP7, L1TD1, ASPH, DAAM1, ABCA1, PLCB4, ZNF273, KDM5D, MUC2, KHDRBS3, CD52, CKS2,
ABLIM1, PCSK1, PRUNE2, AGTR1, EIF2S3, MAB21L2, AKAP12, DMD, ICA1, TOX3, CDH2, SPTBN1, ID2, EDNRB, RAB11FIP1, CPA3, PHYH, ME1, RSRC2, AMACR, LXN, MYOT, GNA14, UGT2B28, ZNF91,
ACTG2, CHEK2, RUBCNL, IFI6, CNIH3, DUSP5, B4GALT6, ATF3, SELENOP, ACTN2, DACH1, MAP1LC3B, TARBP1, CXCL5, HSPB7, TPM2, TFF3, S100B, LYST, SNX11, HBD, GRIA2, EIF5, TF, GCA,
RSL24D1, CNOT4, PLP1, PCSK5, DEFA6, ARHGAP32, CLCA1, MYBPC1, CLU, ABCB1, KLF4, SLC26A3, KRT20, REG3A, FABP5, RAB32, GLIPR1, SEMA6A, EGR1, TFF1, EGR2, NTS, CXCL6, PF4, ZDHHC6,
ABCA8, MRPS30, FKBP5, ZBTB16, PPBP, CNN1, PCDH9, PIGR, SPRY2, ITGB3, THBS1, PAK1, PARM1, CDHR1, ADIPOQ, CSTA, ITGA7, TNFAIP3, TACC1, TRMT2B, SPINK4
